# Dexmedetomidine_CHP-212

Organism: Homo sapiens
Source: Harmonizome dataset Tahoe Therapeutics Tahoe 100M Perturbation Atlas
Set type: drug perturbation
Association: gene-drug perturbation associations by differential expression of gene following drug perturbation
Measurement: gene expression by RNA-seq

Dexmedetomidine perturbation in CHP-212 cell line (Tahoe Therapeutics)

Increased expression (100):
- GAPDH (glyceraldehyde-3-phosphate dehydrogenase)
- IGF2 (insulin like growth factor 2)
- PTMA (prothymosin alpha)
- VIM (vimentin)
- RPS6 (ribosomal protein S6)
- RPL37A (ribosomal protein L37a)
- RPL23 (ribosomal protein L23)
- RPL19 (ribosomal protein L19)
- RPLP1 (ribosomal protein lateral stalk subunit P1)
- TMSB10 (thymosin beta 10)
- RPS12 (ribosomal protein S12)
- RPS24 (ribosomal protein S24)
- TPT1 (tumor protein, translationally-controlled 1)
- RPL35A (ribosomal protein L35a)
- RPL26 (ribosomal protein L26)
- RPS8 (ribosomal protein S8)
- EIF1 (eukaryotic translation initiation factor 1)
- RPS3 (ribosomal protein S3)
- COL1A1 (collagen type I alpha 1 chain)
- RPL12 (ribosomal protein L12)
- RPL36 (ribosomal protein L36)
- RPL34 (ribosomal protein L34)
- ACTG1 (actin gamma 1)
- RPS19 (ribosomal protein S19)
- B2M (beta-2-microglobulin)
- RPL31 (ribosomal protein L31)
- FTL (ferritin light chain)
- NUCKS1 (nuclear casein kinase and cyclin dependent kinase substrate 1)
- RPL32 (ribosomal protein L32)
- S100A9 (S100 calcium binding protein A9)
- PABPC1 (poly(A) binding protein cytoplasmic 1)
- RPS29 (ribosomal protein S29)
- HSP90AB1 (heat shock protein 90 alpha family class B member 1)
- RPS27A (ribosomal protein S27a)
- RPL27 (ribosomal protein L27)
- RPS23 (ribosomal protein S23)
- RPL11 (ribosomal protein L11)
- PRRC2C (proline rich coiled-coil 2C)
- RPS25 (ribosomal protein S25)
- RPL36A (ribosomal protein L36a)
- RACK1 (receptor for activated C kinase 1)
- RPL7A (ribosomal protein L7a)
- RPS17 (ribosomal protein S17)
- LMNA (lamin A/C)
- POTEF (POTE ankyrin domain family member F)
- RPS11 (ribosomal protein S11)
- TOP2A (DNA topoisomerase II alpha)
- RPL5 (ribosomal protein L5)
- RPL35 (ribosomal protein L35)
- NAP1L1 (nucleosome assembly protein 1 like 1)
- RPLP2 (ribosomal protein lateral stalk subunit P2)
- RPL38 (ribosomal protein L38)
- TOMM20 (translocase of outer mitochondrial membrane 20)
- MKI67 (marker of proliferation Ki-67)
- RPS16 (ribosomal protein S16)
- ZMIZ1 (zinc finger MIZ-type containing 1)
- RPS14 (ribosomal protein S14)
- SRRM2 (serine/arginine repetitive matrix 2)
- NACA (nascent polypeptide associated complex subunit alpha)
- RPS21 (ribosomal protein S21)
- RPL37 (ribosomal protein L37)
- RPS20 (ribosomal protein S20)
- RPL17-C18orf32 (RPL17-C18orf32 readthrough)
- SPARC (secreted protein acidic and cysteine rich)
- RPS27 (ribosomal protein S27)
- RPL13A (ribosomal protein L13a)
- RPL8 (ribosomal protein L8)
- EEF2 (eukaryotic translation elongation factor 2)
- RPL9 (ribosomal protein L9)
- RPS5 (ribosomal protein S5)
- RSL1D1 (ribosomal L1 domain containing 1)
- TBX2 (T-box transcription factor 2)
- GOLGA4 (golgin A4)
- RPS15 (ribosomal protein S15)
- RPL28 (ribosomal protein L28)
- RPL7 (ribosomal protein L7)
- RPS4X (ribosomal protein S4 X-linked)
- S100A10 (S100 calcium binding protein A10)
- RPL18 (ribosomal protein L18)
- H3-3B (H3.3 histone B)
- RPS13 (ribosomal protein S13)
- POFUT4 (protein O-fucosyltransferase 4)
- EIF4A1 (eukaryotic translation initiation factor 4A1)
- STC1 (stanniocalcin 1)
- HMGB1 (high mobility group box 1)
- EIF5B (eukaryotic translation initiation factor 5B)
- S100A6 (S100 calcium binding protein A6)
- CALR (calreticulin)
- MT2A (metallothionein 2A)
- PKM (pyruvate kinase M1/2)
- HDGF (heparin binding growth factor)
- RPL15 (ribosomal protein L15)
- CD99 (CD99 molecule (Xg blood group))
- YBX1 (Y-box binding protein 1)
- IER3 (immediate early response 3)
- RPL30 (ribosomal protein L30)
- HSP90B1 (heat shock protein 90 beta family member 1)
- RPS2 (ribosomal protein S2)
- RPS10 (ribosomal protein S10)
- EGR1 (early growth response 1)

Decreased expression (100):
DDX1, NALF1, LSAMP, NRG1, FMN1, SYT1, EXT1, PTPRD, HELZ, LRFN5, FNDC3B, MEIS2, NFAT5, DST, NCAM2, VCL, UNC5C, SOS1, LINGO2, KLHL13, MSI2, TRIO, LPIN1, MAP1B, NAMPT,
CDH10, GULP1, ZNF804A, TRIB2, SCN9A, MAP3K1, THSD4, AUTS2, ACSL3, MYO6, UBR5, ZMYM2, NREP, DNAH14, MEF2A, PLEKHA5, COL3A1, ENAH, AKT3, SMURF2, PTK2, WAC, TLE4, CD36, LPP,
AHR, KDM3A, MBNL2, RBMS3, CADM2, NUP58, C1orf21, RBPJ, DPH6, MBNL1, CEMIP, ADGRG6, CADM1, PLCB1, ITPRID2, PTPRE, BMPR2, PRKAR1A, LRBA, CPED1, DLC1, TMTC2, KCNIP4, ST6GALNAC3, CNOT1,
PPP2R2A, SSBP2, ANKRD17, PLPP1, ZNF292, ZC3H11A, IGF2BP2, ATRNL1, NEK7, TPST1, RYBP, XPR1, GAB2, PTEN, CACNA2D1, PRKCA, MYH9, OXSR1, STXBP5, SOX5, ZFAND3, ZEB1, CNTN4, NRIP1, DGKH
